# LJP006 HS578T 3H-WYE-125132-0.37

Organism: Homo sapiens
Source: Enrichr library LINCS L1000 Chem Pert
Set type: genes differentially expressed after treatment with a drug or compound
Resource: https://clue.io/

Up-regulated or higher (29):
- ARID5B (AT-rich interaction domain 5B)
- ATF3 (activating transcription factor 3)
- CBLB (Cbl proto-oncogene B)
- CEBPD (CCAAT enhancer binding protein delta)
- CYP1B1 (cytochrome P450 family 1 subfamily B member 1)
- DDX3Y (DEAD-box helicase 3 Y-linked)
- DUSP6 (dual specificity phosphatase 6)
- E2F2 (E2F transcription factor 2)
- EGR1 (early growth response 1)
- FGFR1 (fibroblast growth factor receptor 1)
- GEM (GTP binding protein overexpressed in skeletal muscle)
- IER3 (immediate early response 3)
- KLF6 (KLF transcription factor 6)
- KLHL21 (kelch like family member 21)
- LGR5 (leucine rich repeat containing G protein-coupled receptor 5)
- LHFPL2 (LHFPL tetraspan subfamily member 2)
- MAFF (MAF bZIP transcription factor F)
- MEOX2 (mesenchyme homeobox 2)
- MYC (MYC proto-oncogene, bHLH transcription factor)
- SLIT2 (slit guidance ligand 2)
- SOX4 (SRY-box transcription factor 4)
- STX1A (syntaxin 1A)
- TCL1A (TCL1 family AKT coactivator A)
- TM4SF1 (transmembrane 4 L six family member 1)
- ZEB1 (zinc finger E-box binding homeobox 1)
- ZNF217 (zinc finger protein 217)
- ZNF451 (zinc finger protein 451)
- ZNF586 (zinc finger protein 586)
- ZNF91 (zinc finger protein 91)

Down-regulated or lower (40):
- AQP3 (aquaporin 3 (Gill blood group))
- BCHE (butyrylcholinesterase)
- CDC25A (cell division cycle 25A)
- CFB (complement factor B)
- CLU (clusterin)
- CSTA (cystatin A)
- CXCL10 (C-X-C motif chemokine ligand 10)
- CYP4B1 (cytochrome P450 family 4 subfamily B member 1)
- DDIT4 (DNA damage inducible transcript 4)
- DND1 (DND microRNA-mediated repression inhibitor 1)
- ECM1 (extracellular matrix protein 1)
- EPHX1 (epoxide hydrolase 1)
- ESRP1 (epithelial splicing regulatory protein 1)
- ETS2 (ETS proto-oncogene 2, transcription factor)
- GPM6A (glycoprotein M6A)
- HSPA1A (heat shock protein family A (Hsp70) member 1A)
- HSPA2 (heat shock protein family A (Hsp70) member 2)
- HTATIP2 (HIV-1 Tat interactive protein 2)
- IFI27 (interferon alpha inducible protein 27)
- KRT19 (keratin 19)
- LMO2 (LIM domain only 2)
- MAP7 (microtubule associated protein 7)
- MEIS1 (Meis homeobox 1)
- MPZL2 (myelin protein zero like 2)
- MSMB (microseminoprotein beta)
- MT1F (metallothionein 1F)
- NMU (neuromedin U)
- PLEKHB1 (pleckstrin homology domain containing B1)
- PLP1 (proteolipid protein 1)
- PPP1R3C (protein phosphatase 1 regulatory subunit 3C)
- PRDX2 (peroxiredoxin 2)
- PSCA (prostate stem cell antigen)
- SCG5 (secretogranin V)
- SCGB2A1 (secretoglobin family 2A member 1)
- SEL1L3 (SEL1L family member 3)
- SERPINB3 (serpin family B member 3)
- SLC4A4 (solute carrier family 4 member 4)
- TF (transferrin)
- TPD52L1 (TPD52 like 1)
- TSPAN13 (tetraspanin 13)
